Organism: Homo sapiens
Source: Harmonizome dataset CM4AI KOLF21J CRISPRi Gene Perturbation Atlas
Set type: gene perturbation
Association: gene-gene perturbation associations by differential expression of gene A following perturbation of gene B
Measurement: gene expression by RNA-seq

Increased expression (257):
SLC5A7, HSD3B7, TNC, ASPA, MYOM2, HPGD, C2orf80, C9orf152, LCN12, TTLL8, F2, CD300A, C6orf58, IGFL2, CD1C, PRICKLE4, TRIM17, UGT1A5, BTLA, CNTNAP4, OR2AG2, GJB1, CSTL1, GNG13, LGR5,
NPIPA8, CYP4A22, LHX1, PANO1, ERAP2, RNASE6, CYP17A1, EBI3, WFDC11, CD34, MMRN1, GAD2, ITIH6, MUC20, MUC22, CRYGB, ADH6, MYO1A, MYO1G, LOC124900192, GALR2, LDHC, PODNL1, MMRN2, SLC6A4,
SLC60A1, PHF24, GIPC3, HAO2, MCHR1, SCEL, HEY1, MLN, SLC2A7, CYP2C8, IGSF22, SMIM40, VEGFD, THSD8, C1orf232, LOC124906010, CTXND1, LY6L, H2AC1, CFAP157, JAML, AJM1, SHISAL1, PROZ, ASB5,
RAB36, MSX2, ANXA13, ATP13A5, LOC390937, DDX43, FPR3, TBX22, SCARA5, P2RY6, TSSK4, C1orf162, PGC, KDM4B, MAGIX, SELL, VSIG2, ARL14EPL, ABCB11, PNPLA1, CACNG2, EXOC3L1, ESR1, INHBC, TMEM52B,
A3GALT2, PIH1D2, PDCD1, PTGIR, F11, TRIM29, GOLGA6D, ADAM7, C16orf78, CSF3R, PSKH2, C2CD4D, ABCA13, EPX, VWA3A, SPRN, HSD17B13, GP1BB, AKR1B15, TTBK1, RSAD2, CLEC7A, IGFBP7, OR9Q1, NOG,
GRIN1, KRT15, DNAH12, DKK4, CMTM5, EFCAB9, IL19, FGF10, CER1, MYADML2, OPN1SW, TYR, TRAF3IP3, IL37, BHMT, TM4SF19, STOML3, ETV3L, PLA2G5, GOLGA8M, MROH2A, LY6G6C, ICAM4, NKX6-2, MAGEA12,
LRRC38, C20orf144, OR56B1, LRRC74A, ITGA11, TH, CDH17, PRSS38, WDFY4, LY6G6D, RGS4, SEL1L2, KCNH3, BIN2, RUNDC3A, ANAPC2, CALHM2, RFX4, PLXNA4, RAD51B, ZNF572, BICD1, ZC3HC1, AP3S2, EML6,
NSUN6, CCDC39, B3GLCT, MINK1, DGKZ, POLD4, CD200R1, TNKS2, NAP1L1, GYPB, MCPH1, TNIP1, BCLAF3, EP300, CDH10, RANBP3L, CRYBA1, BATF2, ANKRD29, CD200, ANXA4, MAP2K5-DT, SUPT3H, PIEZO2, ANK3,
NPIPB5, DCAF6, SUGCT, GRM2, CYSRT1, DIO1, DRICH1, SLC5A9, S1PR5, WDR37, SMARCAD1, CASTOR1, PDGFD, RPL41, URB2, TRAM2, FAM107B, SLC2A8, FGF14, SLC60A2, TMPRSS11D, ECEL1, KCNH6, ARL4C, HDAC4,
YWHAE, CD99L2, NCEH1, PRKG1, CUTA, CCDC8, PDCD5, ZNF45, UXT, GOPC, CFAP161, DDX60L, TP53BP1, KRAS, VAMP3, ELAPOR2, FBXL17, NUTF2, GID4, PHPT1, CNTN1, MBP, TJP1, NAGA, FBXO34,
ENDOD1, TRIM68, PAX5, CCDC150, PPP1R16A, SLC25A24, ISG15

Decreased expression (148):
GPR34, ADM2, TIFA, TMEM253, CRTAC1, OXTR, NOXRED1, ADAMTSL4, H2BC10, STX19, MEDAG, PHETA1, HSPA5, EIF3E, LSM8, TNFSF9, KBTBD11, GPX8, MANEAL, FOXO4, NOXO1, ANO9, RAB5A, POLR3F, PAM16,
UBC, TMEM250, RHOBTB2, RIT2, PARP6, PEX39, KCNQ2, RUNX3, HSF5, EID3, CXCL13, C1QTNF1, EMCN, HBA2, PCDHB12, COX7A1, SERPINA10, ATP13A4, GUCY2F, PGAM1, CA9, TEKT3, LCN2, SLC47A2, FAM209B,
DRD3, CPXM1, DAPL1, TEKTIP1, DEFB131B, ADRA2A, IHO1, FAM222A, TSLP, CD96, GATA4, SOAT1, CMPK2, FOXN4, GSTT2B, DPEP1, VGF, SPRED3, ZNRF1, FSD2, C2CD5, ATP2B2, HDHD5, NEK7, BTG2,
CAPN6, EEF1AKMT3, AP4B1, BAD, POLR3G, NTN1, PGBD4, SPMIP4, NAGS, PRRX2, LPIN1, PMEL, E2F3, MON2, NDFIP1, CATSPERE, FMO4, IMMT, CTSL, SRD5A1, DENND2B, STRADB, ADGRL2, THRAP3, ZNF300,
EHBP1L1, AMZ1, CCNI, VDAC2, VASP, RBBP6, MAPKAPK3, MLLT10, TTPAL, COPG1, UNC13A, RHNO1, ERI3, NFATC3, ARSJ, PROK2, ODAD1, RTL4, KCNJ12, IL6R, PGLS, NOSIP, FSAF1, CTH, ULK4,
HUNK, LEFTY1, UBTF, CACNB1, TXNDC5, MAP7, KATNIP, HNRNPA1, MOXD1, FAM43A, AHCY, GUCY1A2, KLHDC2, ATP2C1, MANF, ZNF317, CLIC4, ZNF710, PDCD4, PIANP, SSPN, SMC5, OSBPL5

Gene set: COPS5
COP9 signalosome subunit 5. The protein encoded by this gene is one of the eight subunits of COP9 signalosome, a highly conserved protein complex that functions as an important regulator in multiple signaling pathways. The structure and function of COP9 signalosome is similar to that of the 19S regulatory particle of 26S proteasome. COP9 signalosome has been shown to interact with SCF-type E3 ubiquitin ligases and act as a positive regulator of E3 ubiquitin ligases. This protein is reported to be involved in the degradation of cyclin-dependent kinase inhibitor CDKN1B/p27Kip1. It is also known to be an coactivator that increases the specificity of JUN/AP1 transcription factors. [provided by RefSeq, Jul 2008] (NCBI Entrez Gene Database, 10987)
